# BRD-K21680192_mitoxantrone_MCF10A_3_h_0.04_um

Organism: Homo sapiens
Source: Harmonizome dataset LINCS L1000 CMAP Signatures of Differentially Expressed Genes for Small Molecules
Set type: small molecule perturbation
Association: gene-small molecule associations by differential expression of gene following small molecule perturbation
Measurement: gene expression by L1000 assay

Increased expression (48):
PSD3, FCGBP, ME1, MDFIC, AP1S2, H1-2, PYCARD, WWP1, TRBC1, PIR, HP, RGS1, IGLL1, PFKM, SERPINA1, ZMAT3, TSPAN5, CCND2, LPAR6, RPS4Y1, ARAP2, ZNF586, CDK19, HMOX1, SESN1,
CDKN1A, PEG3, TFF1, CD74, LEF1, TYMS, 1060P11.3, LEFTY1, H2BC21, ITGA4, MAOA, LCN2, FGFR3, GNPTAB, BTG2, H2BC8, DUSP10, CD44, GUSBP3, SLC4A4, GJA1, CA11, STC1

Decreased expression (81):
- ADH1B (alcohol dehydrogenase 1B (class I), beta polypeptide)
- ADIRF (adipogenesis regulatory factor)
- AKR1C1 (aldo-keto reductase family 1 member C1)
- ALCAM (activated leukocyte cell adhesion molecule)
- ANXA1 (annexin A1)
- ANXA3 (annexin A3)
- APOD (apolipoprotein D)
- AREG (amphiregulin)
- ASPM (assembly factor for spindle microtubules)
- ATP1A1 (ATPase Na+/K+ transporting subunit alpha 1)
- AURKB (aurora kinase B)
- BEX3 (brain expressed X-linked 3)
- BTBD3 (BTB domain containing 3)
- CAVIN1 (caveolae associated protein 1)
- CCN1 (cellular communication network factor 1)
- CCN2 (cellular communication network factor 2)
- CCNB1 (cyclin B1)
- CCND1 (cyclin D1)
- CD24 (CD24 molecule)
- CD40 (CD40 molecule)
- CFH (complement factor H)
- CHRDL1 (chordin like 1)
- CILP (cartilage intermediate layer protein)
- CLU (clusterin)
- COL14A1 (collagen type XIV alpha 1 chain)
- COL3A1 (collagen type III alpha 1 chain)
- CXCL14 (C-X-C motif chemokine ligand 14)
- CXCL8 (C-X-C motif chemokine ligand 8)
- CYB5A (cytochrome b5 type A)
- CYP4B1 (cytochrome P450 family 4 subfamily B member 1)
- DCLK1 (doublecortin like kinase 1)
- DKK1 (dickkopf Wnt signaling pathway inhibitor 1)
- DPYSL3 (dihydropyrimidinase like 3)
- DST (dystonin)
- EAPP (E2F associated phosphoprotein)
- ENPP1 (ectonucleotide pyrophosphatase/phosphodiesterase 1)
- EPB41L3 (erythrocyte membrane protein band 4.1 like 3)
- EPCAM (epithelial cell adhesion molecule)
- FABP4 (fatty acid binding protein 4)
- FGFR2 (fibroblast growth factor receptor 2)
- FSTL1 (follistatin like 1)
- IGF1R (insulin like growth factor 1 receptor)
- IGF2BP3 (insulin like growth factor 2 mRNA binding protein 3)
- IGFBP6 (insulin like growth factor binding protein 6)
- IL1R1 (interleukin 1 receptor type 1)
- IRS2 (insulin receptor substrate 2)
- ITGB5 (integrin subunit beta 5)
- KIF14 (kinesin family member 14)
- KIF23 (kinesin family member 23)
- KRT14 (keratin 14)
- KRT5 (keratin 5)
- LUM (lumican)
- MAB21L2 (mab-21 like 2)
- MAP1B (microtubule associated protein 1B)
- MAP7 (microtubule associated protein 7)
- MFAP5 (microfibril associated protein 5)
- MT1E (metallothionein 1E)
- MT1F (metallothionein 1F)
- MT1G (metallothionein 1G)
- MT1H (metallothionein 1H)
- MT1X (metallothionein 1X)
- MT2A (metallothionein 2A)
- NDC80 (NDC80 kinetochore complex component)
- NFIB (nuclear factor I B)
- NTS (neurotensin)
- PDE2A (phosphodiesterase 2A)
- PDGFD (platelet derived growth factor D)
- PIP (prolactin induced protein)
- PMP22 (peripheral myelin protein 22)
- PRELP (proline and arginine rich end leucine rich repeat protein)
- PRPF4 (pre-mRNA splicing tri-snRNP complex factor PRPF4)
- SCGB2A2 (secretoglobin family 2A member 2)
- TENT4A (terminal nucleotidyltransferase 4A)
- TFAP2B (transcription factor AP-2 beta)
- TFPI (tissue factor pathway inhibitor)
- TGFBR2 (transforming growth factor beta receptor 2)
- TIMP3 (TIMP metallopeptidase inhibitor 3)
- TNFAIP6 (TNF alpha induced protein 6)
- TSPAN13 (tetraspanin 13)
- TSPAN8 (tetraspanin 8)
- VAT1 (vesicle amine transport 1)
